Organism: Homo sapiens
Source: CM4AI KOLF21J CRISPRi Gene Perturbation Atlas, Harmonizome

Up-regulated genes (299):
THBD, SCART1, PTGER4, STOML1, L3MBTL4, APOBEC3H, KCNMB4, RGPD1, HTR1B, GCSAML, SRL, CPZ, PIERCE2, CDH11, PTPN21, ADAMTS20, WDFY3, LY6K, UGT3A1, DPPA4, SSUH2, ADGRG3, ABI3BP, FBXL14, MYF6,
POLE3, CLUL1, GLIPR1L2, DHRSX, H3C6, CLCN1, ODF2L, NLRP10, SLC8A3, MAGEA9, ATP5MGL, TRPM5, TTLL13, ALX4, C11orf86, DCP1B, FMO1, DTX1, FGF22, PCDHB1, BASP1, RBM8A, PRDM1, ERFL, CYSLTR1,
COX4I1, ASNSD1, TBPL2, ACP4, PFDN6, LY6H, ARSK, NPSR1, DPEP3, C1orf116, PTGDS, FAM229A, RELA, NALCN, ZC3HAV1L, PROX1, FAM161B, CHADL, PPM1M, SPDYE16, LRP2, CTAGE9, GPR183, TMEM200B, GSTM2,
LPA, RNASE1, C1QTNF1, DSC2, MAP1A, WNT3A, OR2B6, SLC32A1, KCNJ12, EIF4EBP1, ZEB2, BOD1, SLC26A7, LNX1, C17orf107, HSPA1L, NGF, FPGT, DHFR2, CNTRL, USF1, ALDH1A2, ZDHHC14, EPB41L4B, LCN15,
FBXO48, TRADD, EXOC8, HYDIN, SRBD1, OTUD6B, FLACC1, GGN, SORD, ZNF597, STX11, SLC5A4, HRK, RASD1, LYG1, ROPN1, SIX6, TRIM6, PEX12, TMPRSS7, SGCZ, LCN10, CCDC38, POU5F2, SETD6,
FNDC1, CEACAM20, PCDHA13, RBPMS, LGALS9, MINDY4B, TESK1, FAM149B1, FAM47E, DENND2D, PALM2AKAP2, FBLL1, SLA, PLA2G4A, OR2AJ1, CEP97, RAI2, PTTG1, FAM167B, SAP25, VMAC, LIF, MYOM1, TIGD6, PRB3,
BNC1, AGTR1, PCSK4, ABCC6, C2orf78, UGT1A8, ATCAY, QRFPR, DCLK3, COLEC11, CPSF4L, KLHDC4, RALGAPA1, UCMA, WEE2, PHYKPL, TNRC6A, TEX11, PTGER3, CARS1, RETSAT, TMEM132C, DDX60, THEM6, APOL3,
DCDC2, CCDC121, WNT2B, MMP21, TMEM253, GSTO2, PI15, FOLR1, ISX, RBMX, SYT11, STIMATE, POPDC2, WNK2, KATNIP, PAG1, SOAT1, GALNT2, IFITM2, SCUBE1, C2CD4B, C8orf90, CCDC183, TEX35, USP22,
NMRK1, SYNPO, SPHK1, HLA-G, INSM1, CACNB3, GBX2, ETNK1, CASR, DDX60L, ADRA1A, LOXHD1, PCDHGC3, SLC2A4, RCC2, RS1, CCDC163, SERPINE3, ST6GALNAC2, COMMD3, LRRC4C, TXK, IPO7, GLYATL3, CASS4,
HSF5, LRRC74A, RIPOR1, FAM221B, DNAJA1, IER3, DDX4, INPP4B, FAM234A, PPBP, TTLL11, SYCP3, GPR34, H4C2, CABP7, LPO, RHOH, FKBP11, ZMYND15, TCAIM, CENPP, ECM1, WLS, CD79A, WDR64,
TMEM183A, MOAP1, KLHL1, DNAJC1, CACNA1G, CYP2C19, GABRA2, PNLIPRP1, ETF1, PDF, RPS13, KLHL34, ANKRD33, CENPL, JUN, PAF1, RPL28, LMNTD1, ANAPC13, BHLHE41, VWA3B, TSPAN8, TMEM272, SCAF1, TMEM86B,
PTGS1, UFSP1, SLC47A2, C5orf63, TRPC5OS, NR6A1, CTNND1, SYNJ2BP, MAFB, SUGT1, SFSWAP, ACYP2, HOXC13, SAXO2, UTS2R, LRRC75B, PODNL1, ROBO1, PRCP, PLEKHN1, NHLRC4, USP2, TATDN3, DHX9

Silenced gene: ACTR8
